# LJP009 HA1E 24H-GSK-1059615-1.11

Organism: Homo sapiens
Source: Enrichr library LINCS L1000 Chem Pert
Set type: genes differentially expressed after treatment with a drug or compound
Resource: https://clue.io/

Up-regulated or higher (26):
SOX4, CES1, HNMT, P4HTM, PLSCR3, ALDH1A1, TSPAN6, HOXA5, SPINK1, WDR13, ANKRD36B, LINC00342, SRPX2, CDK19, TXNIP, ITPR2, HEBP1, ITGBL1, ASPN, ANXA1, PERP, MAFB, CHI3L1, FKBP5, SYNE2,
ADGRG6

Down-regulated or lower (93):
- PLAT (plasminogen activator, tissue type)
- PSMD12 (proteasome 26S subunit, non-ATPase 12)
- MRPL57 (mitochondrial ribosomal protein L57)
- PGAM1 (phosphoglycerate mutase 1)
- RCAN1 (regulator of calcineurin 1)
- G3BP1 (G3BP stress granule assembly factor 1)
- KIAA0485
- SCUBE2 (signal peptide, CUB domain and EGF like domain containing 2)
- CDH6 (cadherin 6)
- TGFBR3 (transforming growth factor beta receptor 3)
- HK2 (hexokinase 2)
- SPARC (secreted protein acidic and cysteine rich)
- C7 (complement C7)
- IGFBP5 (insulin like growth factor binding protein 5)
- LGALS3BP (galectin 3 binding protein)
- CKAP4 (cytoskeleton associated protein 4)
- CDC42EP3 (CDC42 effector protein 3)
- MAGEA3 (MAGE family member A3)
- TNFSF10 (TNF superfamily member 10)
- IGFBP3 (insulin like growth factor binding protein 3)
- CRYAB (crystallin alpha B)
- LUM (lumican)
- NEFH (neurofilament heavy chain)
- CHSY1 (chondroitin sulfate synthase 1)
- CD24 (CD24 molecule)
- FABP4 (fatty acid binding protein 4)
- GYG1 (glycogenin 1)
- GALNT7 (polypeptide N-acetylgalactosaminyltransferase 7)
- S100A8 (S100 calcium binding protein A8)
- ME1 (malic enzyme 1)
- KIT (KIT proto-oncogene, receptor tyrosine kinase)
- CPE (carboxypeptidase E)
- FOXF1 (forkhead box F1)
- MSMO1 (methylsterol monooxygenase 1)
- PAX8 (paired box 8)
- PLA2G2A (phospholipase A2 group IIA)
- RGS5 (regulator of G protein signaling 5)
- CFD (complement factor D)
- SLC2A1 (solute carrier family 2 member 1)
- DCXR (dicarbonyl and L-xylulose reductase)
- CAPN6 (calpain 6)
- PXMP2 (peroxisomal membrane protein 2)
- KRT14 (keratin 14)
- ZMYM2 (zinc finger MYM-type containing 2)
- MSMB (microseminoprotein beta)
- DNAJB6 (DnaJ heat shock protein family (Hsp40) member B6)
- L1CAM (L1 cell adhesion molecule)
- PGK1 (phosphoglycerate kinase 1)
- RHOBTB3 (Rho related BTB domain containing 3)
- C3 (complement C3)
- ABAT (4-aminobutyrate aminotransferase)
- LTF (lactotransferrin)
- TMEM45A (transmembrane protein 45A)
- PDZK1 (PDZ domain containing 1)
- PCP4 (Purkinje cell protein 4)
- SPRR1B (small proline rich protein 1B)
- TIMP3 (TIMP metallopeptidase inhibitor 3)
- FXYD6 (FXYD domain containing ion transport regulator 6)
- TFF1 (trefoil factor 1)
- S100A12 (S100 calcium binding protein A12)
- ANPEP (alanyl aminopeptidase, membrane)
- PFKP (phosphofructokinase, platelet)
- KCNJ15 (potassium inwardly rectifying channel subfamily J member 15)
- SLC2A5 (solute carrier family 2 member 5)
- CXCL12 (C-X-C motif chemokine ligand 12)
- DLD (dihydrolipoamide dehydrogenase)
- PCOLCE2 (procollagen C-endopeptidase enhancer 2)
- FAM162A (family with sequence similarity 162 member A)
- PKM (pyruvate kinase M1/2)
- ADIRF (adipogenesis regulatory factor)
- MATN2 (matrilin 2)
- SERPINA3 (serpin family A member 3)
- SCGB2A2 (secretoglobin family 2A member 2)
- CDH1 (cadherin 1)
- ANK2 (ankyrin 2)
- CAV1 (caveolin 1)
- S100A7 (S100 calcium binding protein A7)
- PDZK1IP1 (PDZK1 interacting protein 1)
- ECM1 (extracellular matrix protein 1)
- ADAMTS1 (ADAM metallopeptidase with thrombospondin type 1 motif 1)
- RET (ret proto-oncogene)
- PNP (purine nucleoside phosphorylase)
- MAGEA6 (MAGE family member A6)
- CA12 (carbonic anhydrase 12)
- IGL (immunoglobulin lambda locus)
- PLIN2 (perilipin 2)
- P4HA2 (prolyl 4-hydroxylase subunit alpha 2)
- S100A9 (S100 calcium binding protein A9)
- SPRR1A (small proline rich protein 1A)
- JMJD6 (jumonji domain containing 6, arginine demethylase and lysine hydroxylase)
- BNIP3 (BCL2 interacting protein 3)
- PGM1 (phosphoglucomutase 1)
- DCN (decorin)
